ADRA2B
Homo sapiens, Harmonizome dataset LINCS L1000 CMAP CRISPR Knockout Consensus Signatures

adrenoceptor alpha 2B. This intronless gene encodes a seven-pass transmembrane protein. This protein is a member of a subfamily of G protein-coupled receptors that regulate neurotransmitter release from sympathetic nerves and from adrenergic neurons in the central nervous system. [provided by RefSeq, Apr 2014] (NCBI Entrez Gene Database, 151)

Link: https://ncbi.nlm.nih.gov/gene/151
Set type: gene perturbation
Association: gene-gene associations by differential expression of gene A following perturbation of gene B
Measurement: gene expression by L1000 assay

Increased expression (250):
ALCAM, NRN1, PLAT, MYB, RUBCNL, EREG, GGH, NUSAP1, TFF3, CCNF, CSTA, IGFBP5, FABP7, NIBAN1, SLC26A2, RNF167, CADM1, DPYD, IGFBP2, CPVL, SFRP4, PLN, UGCG, GREB1, RPA3,
SCGB1D2, FCGBP, DPYSL3, LY75, HS3ST1, LMNB1, ECHDC2, PDP1, RBM3, ZNF652, OAT, SPARC, NTRK2, SPARCL1, CAV1, ADD3, BACE2, RAD23B, RNASE6, FTO, PCTP, TSPAN7, GALNT7, CCDC47, ADAT1,
PDLIM3, HMGB2, ITGA4, COL4A5, TYRP1, LEF1, GPNMB, LGALS13, GUCY2C, NEBL, TMX1, ERAP2, FAR2, ACP6, PPM1H, CORO1A, RRM2, P2RY14, DMAC2L, GCA, FAM171A1, MAP7, TPM4, CST3, NUCKS1,
SELL, CNTN1, BAX, CDH1, EPHB2, MAP2K6, FZD6, CCNA2, TRMT2B, CNN3, SH3YL1, PDGFRL, ACP5, EDEM3, EMP2, LGALS3, SPTSSA, ADORA2B, IARS2, ENPP4, DUT, TOX3, DCXR, NIPSNAP2, HMMR,
PELI2, DHFR, ESRP1, F2R, VAV3, ZNF274, TSPAN6, MNDA, JCHAIN, CCNG1, RARRES1, MMP9, PRDX2, CXCL12, AMACR, SERPINA1, ELOVL5, NAAA, MS4A3, CNIH1, RCN2, TRMT5, CLEC4A, SCN3A, TFF1,
SERINC5, BRCA1, SELENOP, ABHD10, TUBB6, DHTKD1, ASCL1, RAMP3, SORL1, PMP22, GAPDH, COMMD8, PJA2, ADAM19, GLUL, KIF14, WWOX, MAP3K5, GPD1L, ADI1, SLC25A13, TSPAN31, TACSTD2, TCEAL1, BNIP3L,
SCNN1A, SLC5A6, CCNB1, EDEM1, MANSC1, GINS1, GTPBP8, PPP3CB, CHD9, THBD, HHEX, PAH, NR3C1, MPO, CHN2, ANP32E, MAD2L1, MARCKS, SORD, THYN1, EIF4B, TMEM14B, ITGB3BP, WFDC2, RCAN1,
DNAJC15, HMGN2, CCNE2, EIF3I, SKAP2, TBX2, CD200, CXCL14, CASP2, PDIA3, SERPINA6, PIP, PARM1, DLGAP5, TTC19, DEK, ARHGDIB, PCYOX1L, EAPP, S100B, SLC27A2, PTPRN2, ACTA2, SLC25A24, NTS,
CLDN8, SLA, GYG1, SPAG16, NMU, CST7, ANP32A, TBC1D9B, GUSBP3, FXYD3, SLC39A8, CCNB1IP1, TACC1, TLE4, SUMO3, CEP15, APOBEC3B, MAT2B, HCLS1, G3BP1, DMBT1, SKP1, LRRC17, CHPT1, GNG10,
DLST, STOM, PRMT1, PEG3, PLPBP, OIP5, CLEC5A, PCNA, CSF2RB, CADPS2, GATM, AGTR1, RDX, KCNE4, IRS2, ATP6V1B2, RSBN1, ESR1, SCP2, LDLRAD4, ADAMDEC1, EGF, AQP4, COG7, RNASET2

Decreased expression (248):
HSPA1A, ASS1, CHAC1, MMP1, SUPV3L1, TM4SF1, ATF3, CRABP2, IER5, KRT14, SLC38A1, MGLL, KRT16, TM4SF4, MBOAT7, ECM1, IL32, ADGRG2, BMP2, FTH1, RBM34, CXCL2, SHB, MALL, S100A11,
NVL, KRT17, TUBA4A, PKP1, BGN, DNM1L, H2BC12, SLC2A6, PLXND1, CA12, CRYAB, ASNS, HMOX1, MAGEA3, AKR1B10, EIF5B, MT1M, MAGEA1, G0S2, EFNA1, DDIT3, INHBA, LGALS4, NEFH, DNAJA1,
HSPB1, REEP1, SLPI, SQSTM1, JMJD6, KLF6, FKBP11, GREM1, IPO13, RGS16, PLAAT3, ACAA2, TNFRSF21, WARS1, HSPB8, CDKN1A, NPTX2, LAMB3, CXCL8, MMP3, AHNAK2, CSTB, GBP2, MX1, NUDT9,
H2AC6, GAL, SOWAHC, PPFIBP2, DNAJB6, DOCK9, TBL1X, SFN, PLK2, ANKRD11, LRRC41, INPP1, MIR22HG, HSPH1, LAMB1, BAG3, PTN, UPP1, NEFM, ACTC1, HSD17B2, COL5A2, PCOLCE, FLRT3, PFDN2,
SOHLH2, MAP4K4, CTSL, CYP1B1, CNOT4, LPIN1, SPON2, CDA, CHIC2, DDR2, SERPINH1, NXF1, IFIT3, TMEM45A, MVP, LAMP1, PERP, MMP7, TYMP, MAP7D1, NOTCH1, CHP1, AMDHD2, ZNF185, TGFB1,
SPINK1, ABCC3, ANGPTL4, ZNF532, CD52, RHCG, ARHGEF2, TARS1, STIP1, HOPX, ADAM8, MALT1, MMP2, HSPA6, SPRR2B, SH3BGRL3, CREM, MFAP2, MAP1S, AK1, BRD4, IFIT1, RCBTB2, TNK2, MXRA5,
TGFB3, BID, RHOF, TACC2, PSMD2, TENT4A, HMGCS1, ZC3H15, IFI44, PTGDS, SST, ITSN2, SPRY1, BHMT2, GCNT3, PKD1P1, WNT5B, KRT7, BST2, VDAC2, WBP4, FAM110B, GADD45A, RND3, MLLT3,
RHBDF1, HSPG2, GPR161, PEX2, CCL20, DSP, FGFR1, ZYX, SPAG7, IL11RA, PLXNB2, CLIP2, ZC3H12A, TRIM29, LPAR2, MET, ELL2, ZFP36, VEGFA, MYC, FHL2, CACNA1A, USP47, LUM, SERPINB4,
FGB, PI3, DUSP5, CYRIA, FKBP2, IER3, BPGM, PGF, FBLN2, NFKBIE, DNAJC2, GOLT1B, PLAAT1, COPG1, FRS2, ELN, STX4, ARL14, SIL1, ITGA5, EIF6, MN1, HGD, SKIC2, UFM1,
TAP1, MYO6, MPDZ, CLTB, MCOLN1, RET, WNK1, CCS, PDZK1IP1, SERTAD2, SUPT5H, NR0B1, APOL1, EPHA2, NXN, TNFRSF1A, ARPC5L, SPRED2, NELL2, LMNA, AKR1C2, INHBE, PLAUR
